Influenza A549 GSE68673
Homo sapiens, Enrichr library RNA-Seq Disease Gene and Drug Signatures from GEO

Study: GSE68673
Set type: genes differentially expressed between conditions of a GEO RNA-seq study
Resource: http://www.ncbi.nlm.nih.gov/geo/

Up-regulated or higher (498):
ABI3BP, AC009487, AC107982, ADAM32, ADAMTS6, ADAMTSL3, ADCY10, ADGRF2P, AGBL2, AGBL3, AIM2, AKAP5, AL023806, AL356053, AMPD1, AMY2B, ANKAR, ANKRD26P1, ANKRD42, APOL2, APOL4, APOL6, ARHGAP15, ARHGAP6, ARHGEF33,
ARHGEF38, ARHGEF6, ARL10, ARL5B, ARMCX4, ART4, ASAH2, ASB15, ASB4, ASTN2, ATG10, AVIL, AZI2, B4GALNT2, BATF2, BEND4, BEST1, BEST3, BLOC1S6, BLZF1, C18orf32, C4A, C4orf33, C5orf63, CALB1,
CALHM5, CAMK4, CARINH, CCDC122, CCDC125, CCDC169, CCDC181, CCDC30, CCDC38, CCDC71L, CCDC73, CCDC81, CCDC90B, CCL5, CCL7, CCT5P1, CD274, CEACAM1, CFAP43, CFAP54, CFAP69, CFAP70, CFHR3, CFHR4, CFHR5,
CHD2, CHRM5, CHRNB2, CLDN11, CLEC2D, CLN5, CLVS1, CMC1, CMPK2, CMYA5, CNNM2, COL3A1, COL6A3, COL6A6, COMP, CORIN, CPEB3, CPHL1P, CREBRF, CREM, CSRNP1, CTC1, CXCL10, CYSLTR1, DAPP1,
DCAF4L1, DCHS1, DCLK3, DDR2, DDX25, DDX60, DDX60L, DENND2B, DENND2C, DHX58, DLGAP1, DNAH10, DNAH12, DNAH6, DNAI4, DRC9, DTX3L, EGR1, EIF4A2, EML6, ERAP2, ERICH3, ERVW-1, ESR2, EYS,
F13B, FAM156A, FAM20A, FAM228B, FAM241A, FAM9C, FAP, FAR2, FAXC, FBXO15, FBXO39, FBXO40, FBXW10, FBXW10B, FCRL5, FGF13, FGF7, FLACC1, FNDC7, FREM3, GADL1, GALNT16, GBP1, GBP3, GBP4,
GBP5, GCA, GCG, GCNT4, GDF7, GLIPR1L2, GOLGA6A, GPM6B, GPR137C, GPR151, GPR156, GPR180, GRAMD2A, GRAMD4P3, GREM1, GRIA4, GRIN3A, GSTM2, GSTO2, GUSBP5, GYS2, HACD4, HCLS1, HDC, HDX,
HEATR9, HELZ2, HERC5, HINT3, HLA-DOA, HLA-DOB, HLA-DQA1, HLA-DQA2, HLA-F, HLA-V, HNRNPA1P54, HOMER2, HSPBAP1, HSPD1P6, HTN1, IDO1, IFFO1, IFI16, IFI27, IFI44, IFI44L, IFI6, IFIH1, IFIT1, IFIT1B,
IFIT2, IFIT3, IFIT5, IFIT6P, IFITM1, IFITM3, IFNB1, IGHVII-30-43, IL12RB2, IL31RA, ILDR2, INTU, IQCH, IQUB, IRF1, IRF2, IRF7, ISG15, ISG20, ITGA1, ITGA11, JAK2, JAM2, JUN, KCNB1,
KCND3, KCNE4, KCNH7, KIAA1328, KIAA2012, KIF4B, KLB, KLF10, KLHL3, KLHL35, KLRA1P, KLRD1, KPNA5, LAMB4, LAMP3, LCT, LDHAL6A, LDHC, LEAP2, LEKR1, LGALS17A, LGR5, LHX9, LIFR, LIX1,
LLPH, LMO2, LMO3, LMOD3, LRIT3, LRRC10, LRRC25, LRRC37A9P, LRRC69, LRRC7, LRTM3, LSMEM1, LY75, MAB21L3, MAP3K19, MCC, MCMDC2, MEGF11, METTL15, METTL15P1, MGAT4A, MIA2, MIPOL1, MOBP, MPPED2,
MSH4, MTO1, MTRNR2L1, MTRNR2L10, MTRNR2L11, MTRNR2L4, MTRNR2L6, MTRNR2L8, MX1, MX2, MXD1, MXI1, MYH15, MYH3, MYLK3, MYO1G, N4BP2L1, NAALAD2, NANOS1, NCOA7, NDUFB4P11, NEB, NEGR1, NEK10, NEK5,
NEXN, NFE2L3, NFKBIZ, NLRC5, NMI, NOPCHAP1, NREP, NRSN1, NT5C3A, NUP210L, NXPE1, NXPE4, OAS1, OAS2, OASL, OGFR, OR52B3P, OR52B4, OTOR, OVOS2P, PARP12, PARP14, PARP15, PARP8, PARP9,
PCDHB1, PCF11, PDZD2, PEX5L, PIK3AP1, PKD1L1, PKHD1L1, PLCG2, PLEKHS1, PLSCR1, PLSCR2, PMAIP1, PML, PNPT1, POLG2, PON1, POU1F1, PPBP, PPBPP2, PPEF2, PPIAL4G, PPM1K, PPP1R15A, PPP2R2B, PPP3R2,
PRDX2, PRSS12, PSMB9, PTCH2, PTGER3, PTGER4, PTPRE, PTPRO, PUS10, RAB3C, RASGRP3, RBM43, RBM7, RDH16, RGMA, RIGI, RIMBP3C, RIPOR2, RP11-10O17, RP11-296E7, RP11-308D16, RP11-385D13, RP11-466G12, RP11-466H18, RP11-536C10,
RP11-561B11, RP11-629B11, RP11-681L4, RP11-697E2, RP11-758I14, RP11-849F2, RP4-641G12, RPAP2, RPGRIP1, RPS6KL1, RSAD2, RXFP1, SACK1A, SAMD9, SAMD9L, SAMHD1, SCN3B, SDAD1P1, SDAD1P2, SEM1, SEMA4D, SENP8, SHFL, SIAE, SIDT1,
SIM1, SLC10A1, SLC16A12, SLC1A2, SLC26A3, SLC26A4, SLC47A2, SLC6A20, SLC6A4, SLC7A14, SLC9C2, SLCO1A2, SMG1P6, SMG1P7, SOCS3, SOD2, SP100, SP110, SPATA1, SPTLC3, SPX, SRSF12, ST3GAL6, STARD4, STAT1,
STAT2, STPG4, STXBP5L, SUCNR1, SULT1B1, SYT16, TAP1, TBC1D8B, TBR1, TCAF2, TCHH, TDRD12, TDRD7, TENT5A, TERB1, TG, THAP2, THEMIS2, TICAM2, TLR10, TLR3, TMC1, TMEM107, TMEM182, TMEM212,
TMEM255A, TMEM45A, TMPRSS2, TNFAIP3, TNFSF10, TNFSF13B, TOGARAM2, TPH2, TPTE2P2, TRANK1, TRIM21, TRIM22, TRIM38, TRIM69, TRMT11, TTC21A, TTC23L, TTC33, TTI2, TTN, UBE2F-SCLY, UBE2L6, UNC80, USH2A, USP18,
USP44, WDPCP, WDR49, WTIP, XAF1, XKR9, ZBP1, ZC3H10, ZC3H11D, ZC3H12B, ZC3HAV1, ZNF107, ZNF117, ZNF300P1, ZNF354B, ZNF382, ZNF471, ZNF493, ZNF547, ZNF596, ZNF788P, ZNFX1, ZSCAN30

Down-regulated or lower (497):
IL6ST, C3, VMP1, PRC1, AKAP13, RPS17, CLTC, CCT6A, CAPNS1, VPS35, RPS6KA3, SPAG9, CRTAP, RPL15, ANLN, HNRNPL, PRDX1, HDLBP, RANBP2, CALU, ASPH, SRXN1, CTNND1, ECT2, TRIP12,
CDK6, NONO, ALDH3A2, SLC38A2, GPI, RPSA, SNX5, MORF4L1, CEMIP2, RPS3, IPO7, EEF1G, LMNA, ADGRG6, RPS11, FADS1, HAPSTR1, S100A4, TEAD1, CNOT1, VDAC1, RRM2, DDX17, GANAB, COL5A2,
TXNDC5, CCNB1, H2BC18, RIF1, GTF2I, NRCAM, CSDE1, S100A6, PSMD2, YWHAE, TM4SF1, TPI1, RPS6, PDLIM5, HJURP, BICC1, AKR1C2, RPL13A, NCKAP1, ASPM, RPS19, DSTN, TUBB4B, CCT3, ECPAS,
CHD4, VCP, CA12, KRT18, PABPC1, H1-2, UBA1, ADAR, CD46, MKI67, PPP1CB, RAB10, PSMD1, TMPO, NAP1L1, RPS5, CD109, RAN, G3BP1, ABHD2, RPN2, AHNAK2, PYGB, LAMB1, FAT1,
MT-ND4, SLC6A6, TPM4, SNRNP200, PCDH9, SLC7A11, TARS1, G6PD, COPA, PTBP3, COPB1, MYOF, CBX5, ARL6IP1, TUBA1C, AKR1C3, HNRNPK, PDIA6, CTSL, SUPT16H, TGFBR2, EIF4G1, ALCAM, TMBIM6, AHCTF1,
MSN, HIF1A, CALM2, KRT8, ZNF207, PCM1, PRKAR1A, DOCK5, NUP155, TOP2A, USP34, ANXA4, FADS2, RBMX, ACTN4, PDIA4, MTUS1, DKK1, PA2G4, DHX9, TNFAIP2, NQO1, ANXA2, IQGAP1, EPRS1,
CANX, ATP2B1, MT-CO1, BZW1, TALDO1, ENO1, ITGB1, TUBA1B, KRT7, AQR, HNRNPH1, VIM, FTH1, AHNAK, CAVIN1, MLEC, LASP1, PDIA3, H4C14, RPS7, HNRNPA1, TRIM16L, GSTP1, CCT2, ZBTB20,
CD63, MYO10, BIRC6, YWHAQ, SLC7A5, SPINT2, CAST, SFPQ, H2AC18, RPS27A, NPM1, UBA2, OGT, NUCKS1, ADAM10, RPN1, GALNT10, KIF5B, TUBB, CNTN1, ACLY, HUWE1, UBC, AMIGO2, SRSF1,
RRM1, FLNA, NR3C1, SYNE2, CAP1, MSH6, PKM, LAMC1, RPL23A, MYH9, SLC3A2, KPNA2, TXNRD1, MT-CYB, NUP98, EIF5A, MAP1B, TMOD3, IARS1, RPL32, EIF3B, SCD, GDI2, UCHL1, LARP1,
PGK1, TFPI2, CALM1, ACTG1, PEG10, NUFIP2, MET, ALDH1A1, DDX21, CKAP5, HNRNPU, RPS3A, HSPA4, USP9X, AKR1B1, TKT, USP22, HNRNPC, VCAN, SRSF2, UBR4, SFT2D2, ALDOA, EIF4B, HDGF,
GOLGB1, VCL, KPNB1, EGFR, CPLX2, KTN1, ABCC2, MT-ND5, DSG2, SURF4, PRKDC, TOP2B, CEACAM6, TRAM1, G3BP2, RPLP0, HACD3, CSE1L, EIF5, PFN1, DPYSL2, TACC1, ATL3, PAFAH1B1, AKR1C1,
HSP90B1, SQSTM1, SPTBN1, RPL19, MYO1E, EIF2S3, PTGS2, CAPN2, NME2, TPR, PRPF8, PDCD6IP, HNRNPUL1, RPL13, LGR4, SET, CLU, RPL8, EML4, GSR, MORC4, PPIA, XRCC6, GAPDH, CCT5,
TAGLN2, CTNNA1, SLC12A2, NUP205, CYB5B, MT-ND1, YWHAZ, DDB1, IGFBP3, CFL1, RPL26, EEF2, JAK1, HSPA9, RPL7, YWHAB, SPP1, ALDH3A1, ACACA, YWHAG, MAT2A, RAD21, CYP24A1, CALR, GHITM,
IGFBP4, MCM4, RPL7A, PDE4D, TRIM28, H2AZ1, TCP1, TNPO1, LPP, TMSB4X, CCT7, EFTUD2, RPL10, TMEM245, EIF4A1, SLC25A3, RPL18, ATP2A2, XRCC5, UGDH, PFKFB3, XPO1, VPS13C, GLG1, PSAP,
EIF4G2, HECTD1, UHMK1, AP2B1, NCOA4, NUCLEOLIN, LDHB, MYO1B, SACS, SF3B1, TLN1, ADAM9, DDX6, EIF4H, ABCC3, CPD, CD44, CD24, HSPD1, CXCL5, NRIP1, MID1, PPP6R3, DST, MMP7,
UBB, ATP1B1, RPL3, MED13L, STT3B, ACTB, FANCI, LRPPRC, TMEM123, TSPAN3, RPL4, FTL, NCAPD2, PGAM1, MT-CO3, RBM39, TPX2, AP1G1, NCOA3, DCBLD2, TPM1, HEATR1, DDX5, MT-ATP6, ANXA1,
KIF11, H1-3, BLTP2, MPRIP, ATP5F1A, GCLC, AKR1B10, RCN1, PLS3, MT-ND2, RPS4X, PCNA, NF1, SEC23A, KYNU, DYNC1H1, HNRNPF, APP, PDXK, SEMA3C, TJP1, PRRC2C, CRIM1, SPTAN1, LDHA,
EZR, MYL6, CAND1, ZBTB38, P4HB, PON2, TNS3, HSP90AB1, HNRNPA2B1, ITGA3, PAPPA, TFRC, SMC4, NRP1, TGFBI, THBS1, KIF23, HSP90AA1, STIP1, GNS, XRN2, TRIM16, HMGB1, SLC25A5, ITGAV,
PFKP, IPO5, CCND1, KRT81, MACF1, SEC61A1, CENPF, HADHA, UGGT1, TAOK1, WNK1, RPL6, ATP5F1B, TGOLN2, PDZD8, DDX3X, PGD, H3-3B, HSPA8, ARHGAP11A, TPM3, FN1, AP000769, SF3B3, CTNNB1,
MATR3, IARS2, RDX, BAZ1B, SON, SMG1, UBQLN1, DHX15, FLNB, RACK1, EIF3A, MCM7, SMC1A, PTMA, RPL23, SLC38A1, CTSB, LRRC59, CCT4, ROCK2, AGR2, CAPRIN1
